CPC006 VCAP 24H-ski ii-40.0
Homo sapiens, Enrichr library LINCS L1000 Chem Pert

Set type: genes differentially expressed after treatment with a drug or compound
Resource: https://clue.io/

Up-regulated or higher (200):
NUP62, ERLIN1, HCRTR2, CREM, PRKAG2, MNAT1, GRID2, UNC93B1, RRP8, IGHM, DSE, AKAP13, SPACA9, FOXF1, ASF1A, STXBP2, OSER1, GDI2, GAPDH, EZH1, CDHR1, CDH15, REX1BD, COTL1, ARHGEF3,
SYNGR3, LSM14A, STX1A, ASB4, B3GALT1, CPA4, AKT1, IAPP, PACRG, HSD17B11, FSCN1, CLEC11A, CACNA1I, CENPN, ALMS1, HLF, CEBPD, CASP10, AMT, ADAM10, TPI1, ARHGAP12, H4C1, EDEM3, DCAF11,
RPAP1, DST, CLN3, AMZ2, CD93, ACP1, ASMTL, FKBP1A, CSN3, CCNA2, KIF18B, CORO2B, AKR1C2, RABL6, POU3F2, ABCA1, BNC2, ANKRD12, MYLK, CCKAR, CDX1, NCAM1, CERS6, ANK1, TMEM97,
NRF1, PKLR, RBM15B, GHRHR, POLD4, CHRM5, ALDOB, DNAJC6, ARID4B, NPRL3, BAG4, ANP32A, GUF1, PTK2B, DCAF10, SNHG20, RNF34, FZD1, KIF25, BMP3, DIO3, GTSE1, INVS, CAP1, NOC2L,
CRTAP, CD40, SOX11, BTN3A3, CD81, ERGIC3, ABAT, COQ8A, ANGPT2, APOE, CDKN3, ASMT, CDKN2D, TP53, FDFT1, HDAC1, CPA2, CBLL1, MAGOHB, DSG1, BTG3, ASIC2, MBNL2, FAM53B, CDC42EP1,
ETV2, APBB2, TMEM258, ERAP1, LYRM1, EPN2, CYP2J2, GNAT1, CTF1, EHD3, APOBEC3G, CALCRL, CORT, SOS2, HOMER2, HADH, CHIT1, GNA11, MVB12B, RPA2, BBLN, LOC100170939, LINC03124, EPOR, NPBWR2,
ADD3, CACNB2, EP300, NPRL2, PPARG, MPC2, PLCE1, HOXB8, C5, CASP6, POLE2, DARS1, CAPRIN1, CRBN, CCL25, AASS, ADH5, TOPBP1, JUN, MISP, CGGBP1, LOXL1, METTL4, HEMK1, ALOX5AP,
CD55, CCR3, CREB1, ADCY2, GRM4, PTGDR, DNMT3L, RAC2, COCH, CASKIN2, ITGBL1, CSDE1, CYP4B1, CARD10, FBXO9, RGS2, PKP3, KCND3, APEH, STK10, COLGALT2, ATP11B, FOXO4, CEP97, EPS8

Down-regulated or lower (184):
ACOT7, JMJD6, COPB2, CHMP6, ELMO1, FXYD3, BCAR3, BCL2, ADRB2, CDH18, CR2, ATXN10, ZNF10, CYP2C9, HROB, ENC1, GUCY1A2, OXCT1, NR2E3, DTNA, ZNF821, PIP4K2B, PGRMC1, ACSL5, FLNB,
HNRNPC, DKC1, EHF, ADAM5, ARL4A, ARL1, GAS7, BRCA2, IARS2, ARAP3, CMPK1, CDC14A, GABRG2, ADGRE3, ZNF862, YRDC, ATP2C1, MYL9, CIAO3, TPD52L2, PSME2, CDK2, ACOX1, FLJ11292, CTNND1,
DAZAP1, ESRRA, ADGRA2, CABIN1, SLC25A46, FRAT2, LINC01565, NIBAN1, ARFGEF1, GK, HS6ST1, EGFR, ADAMTS9, ACTR5, H2AC6, FAM13A, ATP8B4, COL5A1, PSMG1, ARIH2, AMH, PLXND1, GATA2, ARSB, ITGB5,
CDKL5, ASB1, TGFBR2, ANKRD27, ANXA5, FN3K, CADM4, SMNDC1, APC2, DNAJC9, CAPRIN2, ASGR2, PTPRB, TEDC2, STAT5B, CDC25A, FGFR2, CD84, DAXX, INKA2, CNTLN, DLK2, CACNG1, CCDC81, LPGAT1,
RPN1, SESN1, IL1R1, GPATCH3, TIMM17B, PAICS, FXYD7, BCL6, H2AC8, GFI1B, ARHGAP25, APOE, DEGS1, CMA1, ANXA11, ZC2HC1C, LSR, CDC42, AP4S1, BBS7, CBFA2T2, DNAJC1, APBB2, FRAT1, CRYBB1,
CTTN, ANKRD36BP2, DCAKD, PRKACA, CD47, FERMT2, IKBKB, DOT1L, GFRA2, ATP5MJ, CNOT4, GRIN1, ELAVL2, TRAM2, STXBP1, DBN1, GNA11, COX5B, LCK, ATP6V1D, SNTB2, BCAT1, PLD1, KIFBP, MTFR1,
CYP1A1, FRMD4B, IDS, FOLH1, SEC61A2, AFF1, AMD1, CDC16, CPSF7, HLA-DMA, APAF1, CYP51A1, ARMC8, CDHR5, HMBS, EED, ZNF91, COBLL1, ANXA2, BCL7A, IRF5, CEACAM7, DPT, CHD9, ZMYM2,
MFNG, KYAT3, BTN3A1, H2AC4, WNT6, EXTL1, CNIH1, PTK2, CPNE3
